Markers Present In Sst Cdk6 GABAergic Neurons PMID26727548
Homo sapiens, Enrichr library HDSigDB Human 2021

Study: PMID:26727548
Set type: gene signatures collected for Huntington's disease research
Resource: https://www.hdinhd.org/

Genes (11):
C1QTNF7, CARTPT, CHRNA2, EFEMP1, GRM3, MYH1, MYH13, MYH4, NR2F1, NR2F2, SYNDIG1L
